terbutaline-5764
Homo sapiens, Harmonizome dataset CMAP Signatures of Differentially Expressed Genes for Small Molecules

Set type: small molecule perturbation
Association: gene-small molecule associations by differential expression of gene following small molecule perturbation
Measurement: gene expression by microarray

Increased expression (99):
- C14orf93 (chromosome 14 open reading frame 93)
- REM1 (RRAD and GEM like GTPase 1)
- CEMIP (cell migration inducing hyaluronidase 1)
- PAX5 (paired box 5)
- CA5B (carbonic anhydrase 5B)
- KCTD14 (potassium channel tetramerization domain containing 14)
- ABCA1 (ATP binding cassette subfamily A member 1)
- S100P (S100 calcium binding protein P)
- KLF13 (KLF transcription factor 13)
- NR4A2 (nuclear receptor subfamily 4 group A member 2)
- EPAS1 (endothelial PAS domain protein 1)
- SYT17 (synaptotagmin 17)
- ARTN (artemin)
- PDE4D (phosphodiesterase 4D)
- WHRN (whirlin)
- SMOX (spermine oxidase)
- BMP2 (bone morphogenetic protein 2)
- ISG20 (interferon stimulated exonuclease gene 20)
- HOXB2 (homeobox B2)
- FAM149B1 (family with sequence similarity 149 member B1)
- DMBT1 (deleted in malignant brain tumors 1)
- ELL (elongation factor for RNA polymerase II)
- KLHL25 (kelch like family member 25)
- KCNG1 (potassium voltage-gated channel modifier subfamily G member 1)
- DUSP1 (dual specificity phosphatase 1)
- ONECUT2 (one cut homeobox 2)
- PIP (prolactin induced protein)
- PPP5C (protein phosphatase 5 catalytic subunit)
- CTAGE1 (cutaneous T cell lymphoma-associated antigen 1)
- TNFSF15 (TNF superfamily member 15)
- CFP (complement factor properdin)
- CPA3 (carboxypeptidase A3)
- KRT86 (keratin 86)
- ATXN2L (ataxin 2 like)
- CREM (cAMP responsive element modulator)
- FBXO40 (F-box protein 40)
- KRT17 (keratin 17)
- RPS4Y1 (ribosomal protein S4 Y-linked 1)
- NPR1 (natriuretic peptide receptor 1)
- SRRT (serrate, RNA effector molecule)
- PTGS2 (prostaglandin-endoperoxide synthase 2)
- RSU1 (Ras suppressor protein 1)
- CD55 (CD55 molecule (Cromer blood group))
- CXCL2 (C-X-C motif chemokine ligand 2)
- TFF1 (trefoil factor 1)
- THSD4 (thrombospondin type 1 domain containing 4)
- PMCHL1 (pro-melanin concentrating hormone like 1 (pseudogene))
- MAU2 (MAU2 sister chromatid cohesion factor)
- FBXW10B (F-box and WD repeat domain containing 10B)
- MOCS1 (molybdenum cofactor synthesis 1)
- PPP4R3A (protein phosphatase 4 regulatory subunit 3A)
- PLEKHB1 (pleckstrin homology domain containing B1)
- AAGAB (alpha and gamma adaptin binding protein)
- PITPNC1 (phosphatidylinositol transfer protein cytoplasmic 1)
- GPRC5A (G protein-coupled receptor class C group 5 member A)
- DSTYK (dual serine/threonine and tyrosine protein kinase)
- SMPD2 (sphingomyelin phosphodiesterase 2)
- ITFG2 (integrin alpha FG-GAP repeat containing 2)
- TGFB2 (transforming growth factor beta 2)
- MUC5B (mucin 5B, oligomeric mucus/gel-forming)
- E2F4 (E2F transcription factor 4)
- FOXG1 (forkhead box G1)
- AKAP12 (A-kinase anchoring protein 12)
- RBM17 (RNA binding motif protein 17)
- CRMP1 (collapsin response mediator protein 1)
- SERPINB3 (serpin family B member 3)
- TFPI2 (tissue factor pathway inhibitor 2)
- MAP7 (microtubule associated protein 7)
- STC1 (stanniocalcin 1)
- OAS1 (2'-5'-oligoadenylate synthetase 1)
- R3HDM1 (R3H domain containing 1)
- UGT2B15 (UDP glucuronosyltransferase family 2 member B15)
- PHF14 (PHD finger protein 14)
- IL33R (interleukin 33 receptor)
- BCL2A1 (BCL2 related protein A1)
- GAN (gigaxonin)
- PDLIM3 (PDZ and LIM domain 3)
- SOSTDC1 (sclerostin domain containing 1)
- SMAD7 (SMAD family member 7)
- IFI44L (interferon induced protein 44 like)
- AQP3 (aquaporin 3 (Gill blood group))
- SLC15A2 (solute carrier family 15 member 2)
- IL11 (interleukin 11)
- IL1R1 (interleukin 1 receptor type 1)
- GPRIN2 (G protein regulated inducer of neurite outgrowth 2)
- RGS4 (regulator of G protein signaling 4)
- CTH (cystathionine gamma-lyase)
- SPAG8 (sperm associated antigen 8)
- NF1 (neurofibromin 1)
- CMKLR2 (chemerin chemokine-like receptor 2)
- PTHLH (parathyroid hormone like hormone)
- FRMD4B (FERM domain containing 4B)
- KLF12 (KLF transcription factor 12)
- COMT (catechol-O-methyltransferase)
- KCNN1 (potassium calcium-activated channel subfamily N member 1)
- MAPK8IP1 (mitogen-activated protein kinase 8 interacting protein 1)
- IL33 (interleukin 33)
- PTGES (prostaglandin E synthase)
- GBP1 (guanylate binding protein 1)

Decreased expression (98):
- ADAP2 (ArfGAP with dual PH domains 2)
- ALG12 (ALG12 alpha-1,6-mannosyltransferase)
- ALPK1 (alpha kinase 1)
- ANKZF1 (ankyrin repeat and zinc finger peptidyl tRNA hydrolase 1)
- AOC2 (amine oxidase copper containing 2)
- ARHGEF26 (Rho guanine nucleotide exchange factor 26)
- ARRB2 (arrestin beta 2)
- ASAP1 (ArfGAP with SH3 domain, ankyrin repeat and PH domain 1)
- ASIC3 (acid sensing ion channel subunit 3)
- BEX4 (brain expressed X-linked 4)
- C1RL (complement C1r subcomponent like)
- CCN1 (cellular communication network factor 1)
- CCN2 (cellular communication network factor 2)
- CD82 (CD82 molecule)
- CDK6 (cyclin dependent kinase 6)
- CLEC2B (C-type lectin domain family 2 member B)
- DGCR11 (DiGeorge syndrome critical region gene 11)
- DNAI4 (dynein axonemal intermediate chain 4)
- DUSP14 (dual specificity phosphatase 14)
- EHMT1 (euchromatic histone lysine methyltransferase 1)
- ENTPD5 (ectonucleoside triphosphate diphosphohydrolase 5)
- ERCC4 (ERCC excision repair 4, endonuclease catalytic subunit)
- ERN2 (endoplasmic reticulum to nucleus signaling 2)
- FAM184A (family with sequence similarity 184 member A)
- FBRS (fibrosin)
- FOXN2 (forkhead box N2)
- G0S2 (G0/G1 switch 2)
- GABRB2 (gamma-aminobutyric acid type A receptor subunit beta2)
- GAL3ST4 (galactose-3-O-sulfotransferase 4)
- GBX2 (gastrulation brain homeobox 2)
- GIT1 (GIT ArfGAP 1)
- GPATCH3 (G-patch domain containing 3)
- GPX2 (glutathione peroxidase 2)
- GTF2A1 (general transcription factor IIA subunit 1)
- HDAC5 (histone deacetylase 5)
- HLA-DQB2 (major histocompatibility complex, class II, DQ beta 2)
- HOXA4 (homeobox A4)
- HOXC13 (homeobox C13)
- HROB (homologous recombination factor with OB-fold)
- HSD17B14 (hydroxysteroid 17-beta dehydrogenase 14)
- IL20RA (interleukin 20 receptor subunit alpha)
- JCAD (junctional cadherin 5 associated)
- KBTBD11 (kelch repeat and BTB domain containing 11)
- KCTD17 (potassium channel tetramerization domain containing 17)
- KIRREL1 (kirre like nephrin family adhesion molecule 1)
- KLF3 (KLF transcription factor 3)
- KLF7 (KLF transcription factor 7)
- LAMB2 (laminin subunit beta 2)
- LPAR6 (lysophosphatidic acid receptor 6)
- LRP3 (LDL receptor related protein 3)
- LY6G5C (lymphocyte antigen 6 family member G5C)
- MAGEB2 (MAGE family member B2)
- MFHAS1 (multifunctional ROCO family signaling regulator 1)
- MFSD12 (major facilitator superfamily domain containing 12)
- MOXD1 (monooxygenase DBH like 1)
- MXD3 (MAX dimerization protein 3)
- MYH15 (myosin heavy chain 15)
- MYL5 (myosin light chain 5)
- NAG18
- NPHS2 (NPHS2 stomatin family member, podocin)
- NPY1R (neuropeptide Y receptor Y1)
- OVGP1 (oviductal glycoprotein 1)
- P2RY2 (purinergic receptor P2Y2)
- P3H2 (prolyl 3-hydroxylase 2)
- PAK3 (p21 (RAC1) activated kinase 3)
- PER3 (period circadian regulator 3)
- PIDD1 (p53-induced death domain protein 1)
- PLAC1 (placenta associated 1)
- PLCG2 (phospholipase C gamma 2)
- PTX3 (pentraxin 3)
- RAB3IL1 (RAB3A interacting protein like 1)
- RNF2 (ring finger protein 2)
- RUNX1-IT1 (RUNX1 intronic transcript 1)
- SCN10A (sodium voltage-gated channel alpha subunit 10)
- SCUBE3 (signal peptide, CUB domain and EGF like domain containing 3)
- SERPINI1 (serpin family I member 1)
- SH3TC2 (SH3 domain and tetratricopeptide repeats 2)
- SLC5A2 (solute carrier family 5 member 2)
- SLC9A8 (solute carrier family 9 member A8)
- SRD5A3 (steroid 5 alpha-reductase 3)
- SSBP3 (single stranded DNA binding protein 3)
- STARD3 (StAR related lipid transfer domain containing 3)
- SULT4A1 (sulfotransferase family 4A member 1)
- TBX19 (T-box transcription factor 19)
- TEDC2 (tubulin epsilon and delta complex 2)
- TMEM156 (transmembrane protein 156)
- TNFRSF14 (TNF receptor superfamily member 14)
- TRAF2 (TNF receptor associated factor 2)
- USP32 (ubiquitin specific peptidase 32)
- XRCC3 (X-ray repair cross complementing 3)
- YY2 (YY2 transcription factor)
- ZBTB6 (zinc finger and BTB domain containing 6)
- ZFHX2 (zinc finger homeobox 2)
- ZNF230 (zinc finger protein 230)
- ZNF362 (zinc finger protein 362)
- ZNF415 (zinc finger protein 415)
- ZNF747 (zinc finger protein 747)
- ZNF862 (zinc finger protein 862)
